mesoridazine-7017
Homo sapiens, Harmonizome dataset CMAP Signatures of Differentially Expressed Genes for Small Molecules

Set type: small molecule perturbation
Association: gene-small molecule associations by differential expression of gene following small molecule perturbation
Measurement: gene expression by microarray

Increased expression (99):
A4GALT, ACADSB, AFG2B, AIMP2, AP2A2, ARAP1, ARHGEF10, ARHGEF11, ART1, ASMTL, BAIAP3, BGN, BMP5, BTRC, C10orf95, CAMTA1, CD83, CNNM2, CYP1A1, EYA4, FAM106A, FBXW7, FEZ1, FFAR2, FHL1,
GABRA2, GNAT2, GSTCD, HEXA, HFE, HLA-DRB6, IGFBP5, IGHMBP2, IQCK, IRF5, KIF3C, KRT6B, LILRB3, MAGED2, MMP16, MSMB, MSR1, MYOZ1, NAG18, NDST2, NF2, NRSN2, OGFR, PACS1, PADI1,
PAICS, PAX5, PCDHGA10, PDE3B, PHC1, PIK3IP1, PKNOX1, PPM1F, PPP3R1, PTPN11, PTTG2, RASSF2, RELB, RNF39, RRBP1, RSU1, S100A8, SASH1, SCAPER, SCARB2, SCLY, SCNN1A, SEMA4F, SETD1A, SETD4,
SGSH, SLC20A2, SLC23A2, SLC25A17, SLC25A30, SNCA, SOWAHC, SPAST, STAT5B, STC1, SYT12, TARP, TBC1D2, TECTA, TH, TLN1, TMEM183A, TMEM259, TRAPPC14, TTC9, VPS13D, ZBTB14, ZMYND8, ZNF134

Decreased expression (99):
- ANKZF1 (ankyrin repeat and zinc finger peptidyl tRNA hydrolase 1)
- ANXA1 (annexin A1)
- ATAD3A (ATPase family AAA domain containing 3A)
- ATAD5 (ATPase family AAA domain containing 5)
- ATF7IP2 (activating transcription factor 7 interacting protein 2)
- BCORL1 (BCL6 corepressor like 1)
- CA11 (carbonic anhydrase 11 (inactive))
- CASZ1 (castor zinc finger 1)
- CCDC170 (coiled-coil domain containing 170)
- CCDC88C (coiled-coil and HOOK domain protein 88C)
- CCSER2 (coiled-coil serine rich protein 2)
- CDK5RAP3 (CDK5 regulatory subunit associated protein 3)
- CEMIP2 (cell migration inducing hyaluronidase 2)
- CHKB (choline kinase beta)
- CIAO3 (cytosolic iron-sulfur assembly component 3)
- CIDEC (cell death inducing DFFA like effector c)
- COBL (cordon-bleu WH2 repeat protein)
- DNAJC22 (DnaJ heat shock protein family (Hsp40) member C22)
- DSCAM (DS cell adhesion molecule)
- EAF2 (ELL associated factor 2)
- EFNA3 (ephrin A3)
- EIF5A2 (eukaryotic translation initiation factor 5A2)
- ELOVL4 (ELOVL fatty acid elongase 4)
- EPHA2 (EPH receptor A2)
- ETAA1 (ETAA1 activator of ATR kinase)
- FBXL15 (F-box and leucine rich repeat protein 15)
- FCHSD2 (FCH and double SH3 domains 2)
- FLVCR2 (FLVCR choline and putative heme transporter 2)
- GABPA (GA binding protein transcription factor subunit alpha)
- GNB1L (G protein subunit beta 1 like)
- IFT140 (intraflagellar transport 140)
- IPPK (inositol-pentakisphosphate 2-kinase)
- IQSEC2 (IQ motif and Sec7 domain ArfGEF 2)
- IRF2BP1 (interferon regulatory factor 2 binding protein 1)
- JADE1 (jade family PHD finger 1)
- JRKL (JRK like)
- KCNK15 (potassium two pore domain channel subfamily K member 15)
- LNPEP (leucyl and cystinyl aminopeptidase)
- LRRC20 (leucine rich repeat containing 20)
- LYPD1 (LY6/PLAUR domain containing 1)
- MACROH2A2 (macroH2A.2 histone)
- MAP3K11 (mitogen-activated protein kinase kinase kinase 11)
- MBOAT2 (membrane bound glycerophospholipid O-acyltransferase 2)
- MITF (melanocyte inducing transcription factor)
- MRNIP (MRN complex interacting protein)
- MTHFSD (methenyltetrahydrofolate synthetase domain containing)
- MXD3 (MAX dimerization protein 3)
- MYO1E (myosin IE)
- OR7E47P (olfactory receptor family 7 subfamily E member 47 pseudogene)
- ORAI3 (ORAI calcium release-activated calcium modulator 3)
- ORC1 (origin recognition complex subunit 1)
- PARP6 (poly(ADP-ribose) polymerase family member 6)
- PC (pyruvate carboxylase)
- PCDHA6 (protocadherin alpha 6)
- PDLIM2 (PDZ and LIM domain 2)
- PEX26 (peroxisomal biogenesis factor 26)
- PGP (phosphoglycolate phosphatase)
- PLD3 (phospholipase D family member 3)
- PPT2 (palmitoyl-protein thioesterase 2)
- PTBP2 (polypyrimidine tract binding protein 2)
- PTCD2 (pentatricopeptide repeat domain 2)
- RANBP17 (RAN binding protein 17)
- RECQL4 (RecQ like helicase 4)
- REEP4 (receptor accessory protein 4)
- RHPN1-AS1 (RHPN1 antisense RNA 1)
- RPUSD2 (RNA pseudouridine synthase domain containing 2)
- S100A4 (S100 calcium binding protein A4)
- SLC17A5 (solute carrier family 17 member 5)
- SLC25A23 (solute carrier family 25 member 23)
- SLC35C1 (solute carrier family 35 member C1)
- SLC35H1 (solute carrier family 35 member H1)
- SLC75A1 (solute carrier family 75 member 1)
- SLC9A1 (solute carrier family 9 member A1)
- SOX3 (SRY-box transcription factor 3)
- SPINK4 (serine peptidase inhibitor Kazal type 4)
- STAG3 (STAG3 cohesin complex component)
- STAG3L4 (STAG3 cohesin complex component like 4 (pseudogene))
- STBD1 (starch binding domain 1)
- STEEP1 (STING1 ER exit protein 1)
- TAP1 (transporter 1, ATP binding cassette subfamily B member)
- THAP7 (THAP domain containing 7)
- THBS3 (thrombospondin 3)
- TRAPPC13 (trafficking protein particle complex subunit 13)
- TRIM25 (tripartite motif containing 25)
- TRIP10 (thyroid hormone receptor interactor 10)
- TSPAN1 (tetraspanin 1)
- USP36 (ubiquitin specific peptidase 36)
- VEGFC (vascular endothelial growth factor C)
- VGF (VGF nerve growth factor inducible)
- VPS39 (VPS39 subunit of HOPS complex)
- WDR19 (WD repeat domain 19)
- WDR4 (WDR4 tRNA N7-guanosine methyltransferase non-catalytic subunit)
- WWC2 (WW and C2 domain containing 2)
- XPNPEP3 (X-prolyl aminopeptidase 3)
- YEATS4 (YEATS domain containing 4)
- ZKSCAN3 (zinc finger with KRAB and SCAN domains 3)
- ZNF35 (zinc finger protein 35)
- ZNF767P (zinc finger family member 767, pseudogene)
- ZNF816 (zinc finger protein 816)
